Organism: Homo sapiens
Source: Harmonizome dataset Tahoe Therapeutics Tahoe 100M Perturbation Atlas
Set type: drug perturbation
Association: gene-drug perturbation associations by differential expression of gene following drug perturbation
Measurement: gene expression by RNA-seq

Increased expression (100):
- FLNB (filamin B)
- FAT1 (FAT atypical cadherin 1)
- SLCO1B3 (solute carrier organic anion transporter family member 1B3)
- PKP2 (plakophilin 2)
- ANXA2 (annexin A2)
- ITGA2 (integrin subunit alpha 2)
- THSD4 (thrombospondin type 1 domain containing 4)
- CD55 (CD55 molecule (Cromer blood group))
- ABHD17C (abhydrolase domain containing 17C, depalmitoylase)
- MYO1E (myosin IE)
- PRSS3 (serine protease 3)
- ITGA6 (integrin subunit alpha 6)
- PTPRG (protein tyrosine phosphatase receptor type G)
- PDE4D (phosphodiesterase 4D)
- RPS12 (ribosomal protein S12)
- GPRC5A (G protein-coupled receptor class C group 5 member A)
- LMO7 (LIM domain 7)
- MYOF (myoferlin)
- KCNK1 (potassium two pore domain channel subfamily K member 1)
- WWC1 (WW and C2 domain containing 1)
- SERINC5 (serine incorporator 5)
- MICAL2 (microtubule associated monooxygenase, calponin and LIM domain containing 2)
- VCL (vinculin)
- SPTBN1 (spectrin beta, non-erythrocytic 1)
- TMEM45B (transmembrane protein 45B)
- TNRC18 (trinucleotide repeat containing 18)
- RPS3 (ribosomal protein S3)
- LAMB3 (laminin subunit beta 3)
- AKAP13 (A-kinase anchoring protein 13)
- SERPINB5 (serpin family B member 5)
- IMMP2L (inner mitochondrial membrane peptidase subunit 2)
- TBC1D8 (TBC1 domain family member 8)
- GCNT3 (glucosaminyl (N-acetyl) transferase 3, mucin type)
- DSPP (dentin sialophosphoprotein)
- STAT1 (signal transducer and activator of transcription 1)
- PPFIBP1 (PPFIB scaffold protein 1)
- NPM1 (nucleophosmin 1)
- CEMIP (cell migration inducing hyaluronidase 1)
- PPP3CA (protein phosphatase 3 catalytic subunit alpha)
- TLN2 (talin 2)
- DOCK5 (dedicator of cytokinesis 5)
- P3H2 (prolyl 3-hydroxylase 2)
- ITPRID2 (ITPR interacting domain containing 2)
- SH3RF1 (SH3 domain containing ring finger 1)
- ACTN4 (actinin alpha 4)
- MUC13 (mucin 13, cell surface associated)
- CDC42BPA (CDC42 binding protein kinase alpha)
- SEPTIN10 (septin 10)
- TC2N (tandem C2 domains, nuclear)
- RAD51B (RAD51 paralog B)
- TNFRSF21 (TNF receptor superfamily member 21)
- PLEKHG1 (pleckstrin homology and RhoGEF domain containing G1)
- ENO1 (enolase 1)
- AHCYL2 (adenosylhomocysteinase like 2)
- MYH9 (myosin heavy chain 9)
- SLTM (SAFB like transcription modulator)
- LPP (LIM domain containing preferred translocation partner in lipoma)
- TBL1XR1 (TBL1X/Y related 1)
- ASPH (aspartate beta-hydroxylase)
- MX1 (MX dynamin like GTPase 1)
- UGT1A6 (UDP glucuronosyltransferase family 1 member A6)
- HSPA8 (heat shock protein family A (Hsp70) member 8)
- YWHAZ (tyrosine 3-monooxygenase/tryptophan 5-monooxygenase activation protein zeta)
- FHL2 (four and a half LIM domains 2)
- MPRIP (myosin phosphatase Rho interacting protein)
- FOXP1 (forkhead box P1)
- FOXO1 (forkhead box O1)
- MSI2 (musashi RNA binding protein 2)
- PRELID2 (PRELI domain containing 2)
- MTUS1 (microtubule associated scaffold protein 1)
- BAIAP2L1 (BAR/IMD domain containing adaptor protein 2 like 1)
- RHPN2 (rhophilin Rho GTPase binding protein 2)
- RPS17 (ribosomal protein S17)
- AGAP1 (ArfGAP with GTPase domain, ankyrin repeat and PH domain 1)
- EFNB2 (ephrin B2)
- SPON1 (spondin 1)
- ETV6 (ETS variant transcription factor 6)
- RPS7 (ribosomal protein S7)
- PARD3B (par-3 family cell polarity regulator beta)
- PYGB (glycogen phosphorylase B)
- EZR (ezrin)
- CDH17 (cadherin 17)
- SLC12A2 (solute carrier family 12 member 2)
- CCSER1 (coiled-coil serine rich protein 1)
- ITGB4 (integrin subunit beta 4)
- LAMA4 (laminin subunit alpha 4)
- RPL13A (ribosomal protein L13a)
- MTAP (methylthioadenosine phosphorylase)
- SHROOM3 (shroom family member 3)
- RIGI (RNA sensor RIG-I)
- CTBP2 (C-terminal binding protein 2)
- SHB (SH2 domain containing adaptor protein B)
- TSPAN8 (tetraspanin 8)
- TRIO (trio Rho guanine nucleotide exchange factor)
- ANKRD11 (ankyrin repeat domain 11)
- SERPINE2 (serpin family E member 2)
- CEACAM5 (CEA cell adhesion molecule 5)
- BCL2L1 (BCL2 like 1)
- VPS37B (VPS37B subunit of ESCRT-I)
- ZC3HAV1 (zinc finger CCCH-type containing, antiviral 1)

Decreased expression (100):
GAPDH, PABPC1, HSP90B1, RPS6, EPS8, GOLGA4, ACTG1, RPS23, RPL35A, HSPA5, TPT1, PTMA, EIF1, RPS19, RPL8, TAF1D, SEC31A, RBPJ, UBC, P4HA1, ATP5F1B, RPLP1, CCNI, CANX, CALB1,
PDIA3, RPL34, P4HB, ARF4, YBX1, SETD5, RPS11, HLA-B, BRD2, TAX1BP1, DEK, MON2, GLG1, RPS13, HSPD1, TMSB10, RPS14, ZCCHC7, AKAP9, COPA, VDAC1, JMY, PTBP3, HMGA1, TTC3,
RPLP0, HSPA9, EIF4A2, PPP1CC, HNRNPA1, RPS8, NKTR, CHCHD2, MORF4L2, PPIB, BAZ2A, RPS21, KTN1, GDF15, NUCKS1, MAP1LC3B, ZNF638, PIK3C2A, SRP54, RSRC2, ASNS, RPL32, S100A10, PDIA6, POTEF,
ASTN2, ASH1L, USP3, TRA2A, NAP1L1, RPS15, WAC, GARS1, UFM1, KMT2E, CALU, ARID4B, RRBP1, SEC61G, UBR2, MINDY2, MTDH, SEC24A, RAB6A, GCC2, HERPUD1, RNF145, RPS5, COG5, CCNG1

Set: Tetracycline (hydrochloride)_LoVo
Tetracycline (hydrochloride) perturbation in LoVo cell line (Tahoe Therapeutics)
